Silenced gene: CORO1B
Species: Homo sapiens
Database: CM4AI KOLF21J CRISPRi Gene Perturbation Atlas, Harmonizome

Up-regulated genes (226):
GDPD1, MTARC1, UROC1, MROH2A, PLA1A, LTB, RSPH4A, CD226, CYP2C19, SERPINB9, H3-5, F2, PPP1R3G, SLC35F1, EDN3, ZNF613, IFNA13, DNMT3A, DRC2, LRRC38, LY6L, GNAI3, NCF1, LBR, RBFOX1,
PTPMT1, CTRC, NYAP2, CBY2, BSPH1, C1orf141, RPEL1, PDK1, IGFL3, SDCBP, DCLRE1B, CGB3, IFNK, ANKRD2, SELP, CCDC154, PTP4A1, CCR10, ANKRD30B, CATIP, FXR2, C9orf57, SEL1L3, SP6, ZMAT3,
PLEKHG5, FBXO47, ADAM9, CASP5, ADAMTSL5, ROPN1B, ZNF441, DNMT3L, TREML1, ARSI, NFYB, MDFIC2, AVPR1A, BRIX1, OTUD6A, PGAM4, CCDC166, SLC39A6, FPR3, KLHL41, GNL3L, PHGR1, C16orf90, TTC23L, GIMAP4,
MOXD1, KCNE2, MTAP, CNGB1, SLC39A5, PRMT6, LRRC74B, TRPC7, GOLGA6D, TXLNB, PDYN, SLC39A2, MYL4, SLC6A9, MUC17, SNAI2, DDR2, RNF224, MCM4, MICALL1, THEM4, NLRP9, RSAD2, TDRKH, PLIN4,
VSX2, NPFFR1, LGALS2, ARX, FITM2, LRRN4CL, OR5B12, FAM240A, SHROOM4, EIF2B5, LRRC25, MOSMO, BHMT2, PRH2, KIF4B, ZNF503, HMGN5, ITIH3, SERPINB3, CDHR5, NLRP5, KIAA1755, GPR26, MNX1, ACBD7,
PHACTR4, SLC5A1, FAM9B, CBLIF, PLVAP, LY6G5B, CCDC190, FBXO40, RADX, MYRFL, TBC1D3B, CXCL2, P2RX3, PCARE, PCDHA12, NXF2, ITGA8, CEP63, UBAP1, STPG3, CGB2, CD164L2, EIF4G3, ARPP21, EXOC2,
ARRDC5, WDR47, KCNQ1, SRGN, CYP1A1, PXT1, SLC7A4, BTN3A2, ISCA2, NDST4, H2BC3, PRM1, CDKN1A, UTS2, PRDM7, SARDH, DBH, RPS6KA5, CCR7, ACTB, OLAH, ZNF726, ECM1, TYRP1, GP1BB,
CD82, HPR, SEMA3A, TXNDC2, GATA6, GLOD5, HACD2, ABCA8, SMIM32, GRIA2, OR2T8, HOXD1, SLC22A8, TMA7B, IL1B, MRPS14, CEACAM16, ARL10, NOD2, FBXO39, NUPR1, MOS, SLC6A17, ASB11, PYROXD2,
B3GLCT, CD72, MTPAP, SCARA3, GNAT3, TEX13B, TLR7, DNAJA1, HMX3, OR1C1, BCL2A1, PITHD1, PCDHA7, AFAP1L1, MRLN, IDNK, GALNTL5, ITGB2, ZFP91, SHE, HBA2, ALDH18A1, SOX9, TBC1D2, C17orf107,
CABP4
